Organism: Homo sapiens
Source: CM4AI KOLF21J CRISPRi Gene Perturbation Atlas, Harmonizome

Up-regulated genes (225):
NCF1, SELP, RSAD1, NANOS2, CLEC20A, SSTR1, AWAT1, APOBEC4, PCDHA9, KLF2, CMPK2, RBMX, IRX3, C18orf32, STOX1, IRF8, CFAP47, MYH9, SLC5A8, MAP6D1, GALNT9, DYNAP, ASGR2, OR52E8, PSMD9,
SLC47A1, TGM5, ASXL1, ZNG1C, ABI3, PMCH, OR2L2, PPP1R18, MARS2, BPIFB3, HTD2, TMPRSS11F, HEATR9, CYSLTR1, ABCA12, PROX2, TPPP3, IL22RA1, RAG2, RXFP3, HBZ, WDR44, TTC9B, FAM86B2, SLX1A,
GMFG, MTNR1A, P4HTM, OXSR1, TREM2, LBX2, SLC22A13, ARHGAP20, DLL4, KIF12, TRPC1, ANKRD40CL, FAM209A, UMODL1, CA8, SBK3, ACVR2B, TIMMDC1, HSP90B1, TSPAN19, ANO5, HAUS3, NDUFB10, PAX8, CFAP97D2,
CHCHD10, IP6K3, ZNF277, KIF4B, OR2AG1, LHX2, CLDN5, LKAAEAR1, RNASE1, AGPAT3, SIAH3, CEP131, FOSB, ABCC4, RAB41, XKR3, EGR2, ADH5, ACTR3C, CALHM1, ABCA10, CPHXL, TEX101, MORC1, PCSK6,
SIX6, SLC9A3, CALR3, MTMR3, GNA15, MTFMT, MRLN, RGPD3, TMEM45B, C4orf50, MOG, IGSF22, TNFRSF6B, SPHKAP, CCDC154, LIX1, POF1B, EREG, XCR1, KLHL6, CFAP45, TLR7, ST8SIA3, AKR1B15, CER1,
DES, STRIT1, C2orf66, ACVRL1, SLC6A13, HES7, GJA3, TMEM186, NPIPA6, CPA3, KAZN, PEAR1, ALLC, WEE2, C17orf107, DEGS2, MAP9, HNRNPA1L3, RALGAPB, C1orf226, PRPH, PUF60, RSPH10B, SLC37A2, RMND5A,
DAPP1, TMCO6, CHAC2, ANKRD62, LY6L, EFNB2, FOLR3, GOLGA8N, NRN1L, APOC4, TEX36, CLEC5A, CIMIP7, SPDYE6, IL9R, RPS21, SHE, CRYBA1, PFN2, NPIPA3, CBY2, CHRM4, SEMA3C, SRFBP1, DDC,
S100A2, DRC5, NOTO, ENGASE, EDAR, MKNK2, PCDHA3, ITPKA, CD79A, LY6G6F, MYOZ2, ERMN, VPREB3, ERVV-2, TUBA3E, CD163, ZNF615, GGT6, DIS3, NXNL1, MYL3, COX7A1, TTC16, ANKRD50, TACR1,
GP5, FXYD2, HCAR2, CLPSL2, CPO, C1QTNF7, LHX8, CNP, SOFU1, NEUROD2, KCNE4, CELA3A, CEACAM16, OASL, KLRB1, GPR22, STAB1, MS4A15, PSTK, XPNPEP2, DBX2, TNFRSF13B, BTBD18, CATIP, PAX7

Silenced gene: MTSS2
